# ARID3A OE MOUSE GSE56853 CREEDSID GENE 1339 DOWN

Organism: Mus musculus (genes given as human orthologs)
Source: ChEA3 benchmark signatures
Content: genes that go down after a single transcription factor is knocked out, knocked down or overexpressed (GEO study)

Genes (180):
VIM, IL5, AMPD3, KDELR3, DAZL, RERG, AURKC, TNNI3, PZP, A2M, LMCD1, MAGOHB, DLL1, SUN1, CIRBP, OVGP1, PLAAT3, PNLIPRP2, TESC, FZD5, RNF17, AIRE, PHYH, PARP6, PIWIL2,
DKK3, PDE9A, XRN1, TLE5, EGR1, PSMA8, TMEM245, SMC1B, PGS1, NEUROG3, CALHM5, MERTK, LY6G6D, ENO2, TEX11, VAT1, TGM2, COX7C, LAMA1, SAPCD1, H4C3, PRPS2, DHCR7, FGD6, CABP1,
SNCG, CD302, HSD17B8, IRX2, RPL39L, KANK3, STMN2, MYH3, UCHL1, KLF4, SPRY4, PYGL, KLK1, CYP2S1, MYL4, TGFBI, PYCR1, HACL1, MMP11, GGACT, LAT, HORMAD1, INHBB, RTN1, CBX4,
NUPR1, ADHFE1, CATSPERZ, CRTAC1, CRABP1, MEP1B, NFIB, CPN1, FOS, EFHD1, SMARCD3, LIPC, STRA8, HOXC4, ILDR1, SLC11A1, HAL, CALB2, TXNIP, MACROH2A2, COX6B2, CLK1, RBM39, SHISA2, ITPKA,
MITF, CEACAM1, PDE8A, GAS5, FAM193B, VEGFC, SFRP1, GLI2, RBL2, VIL1, GPX2, GABBR1, CHAC1, CLCN2, FBP2, TNFSF13, UPP1, RLBP1, PPEF2, FMR1NB, RAPGEF3, APOD, G0S2, TRIP11, SLC9B2,
ASCL2, ACP6, PEAK1, NPL, PHKA1, FNBP4, THY1, SNHG11, MYL7, PRKDC, TEX14, FHIT, ARRDC4, CCNG2, STAG3, AKAP8L, FHOD3, EPHX1, INPP5D, SLC25A36, M1AP, DDX3Y, RBP4, MCAM, CBLN1,
SELENBP1, SNHG1, SLC25A37, PGA5, KMT2C, NAA11, AS3MT, PPFIA4, TGFB1, USP11, SLC1A1, FAM13B, ACAA2, P4HA1, PPP1R14D, PTTG1, PECAM1, SLC47A1, CHGA, SNORD47, NCOA1, ZFP57, LPIN1, SNAP91, MAPT,
HUS1, MOV10L1, TNS1, IFITM2, FBXO2
